# CRCGN016_MCF10A.TP53.M_24H:D23

Organism: Homo sapiens
Source: Harmonizome dataset Carcinogenome Chemical Perturbation Carcinogenicity Signatures
Set type: small molecule perturbation
Association: gene-small molecule perturbation associations by differential expression of gene following small molecule perturbation
Measurement: gene expression by L1000 assay

picloram, technical grade 34.1 um perturbation at 24 h in MCF10A.TP53.M (Carcinogenome)

Increased expression (11):
- ARID5B (AT-rich interaction domain 5B)
- SPAG4 (sperm associated antigen 4)
- AGR2 (anterior gradient 2, protein disulphide isomerase family member)
- MAP7 (microtubule associated protein 7)
- MAMLD1 (mastermind like domain containing 1)
- CNRIP1 (cannabinoid receptor interacting protein 1)
- ALDOC (aldolase, fructose-bisphosphate C)
- CCP110 (centriolar coiled-coil protein 110)
- GNA15 (G protein subunit alpha 15)
- STX1A (syntaxin 1A)
- GPR171 (G protein-coupled receptor 171)

Decreased expression (13):
CYCS, HSPA1A, CCNB2, NPDC1, COTL1, THAP11, MAPKAPK3, ADI1, PRPF4, MTERF3, NVL, GGCT, ACO2
